Organism: Homo sapiens
Source: Enrichr library LINCS L1000 Chem Pert
Set type: genes differentially expressed after treatment with a drug or compound
Resource: https://clue.io/

Up-regulated or higher (80):
- CRY2 (cryptochrome circadian regulator 2)
- CDKL3 (cyclin dependent kinase like 3)
- KLHL26 (kelch like family member 26)
- TCP11L1 (t-complex 11 like 1)
- CD163 (CD163 molecule)
- APMAP (adipocyte plasma membrane associated protein)
- JMJD7 (jumonji domain containing 7)
- NPEPL1 (aminopeptidase like 1)
- TMEM230 (transmembrane protein 230)
- TBC1D1 (TBC1 domain family member 1)
- ENPP1 (ectonucleotide pyrophosphatase/phosphodiesterase 1)
- ALG8 (ALG8 alpha-1,3-glucosyltransferase)
- GNAI3 (G protein subunit alpha i3)
- CLTA (clathrin light chain A)
- COPS7B (COP9 signalosome subunit 7B)
- GAPDH (glyceraldehyde-3-phosphate dehydrogenase)
- TCF12 (transcription factor 12)
- TEAD3 (TEA domain transcription factor 3)
- CCDC144A (coiled-coil domain containing 144A)
- ECPAS (Ecm29 proteasome adaptor and scaffold)
- TADA3 (transcriptional adaptor 3)
- IL16 (interleukin 16)
- NTRK2 (neurotrophic receptor tyrosine kinase 2)
- NPY (neuropeptide Y)
- GPD2 (glycerol-3-phosphate dehydrogenase 2)
- ITCH (itchy E3 ubiquitin protein ligase)
- RASA1 (RAS p21 protein activator 1)
- DHRS12 (dehydrogenase/reductase 12)
- GAR1 (GAR1 ribonucleoprotein)
- BMAL1 (basic helix-loop-helix ARNT like 1)
- AAK1 (AP2 associated kinase 1)
- NALF2 (NALCN channel auxiliary factor 2)
- CACNA1D (calcium voltage-gated channel subunit alpha1 D)
- ITGA2B (integrin subunit alpha 2b)
- DKFZP434A062 (uncharacterized LOC26102)
- IQSEC3 (IQ motif and Sec7 domain ArfGEF 3)
- ITSN1 (intersectin 1)
- FERMT2 (FERM domain containing kindlin 2)
- NPTN (neuroplastin)
- ZNF329 (zinc finger protein 329)
- NFIB (nuclear factor I B)
- ULK2 (unc-51 like autophagy activating kinase 2)
- SLC25A4 (solute carrier family 25 member 4)
- ACTB (actin beta)
- NR0B1 (nuclear receptor subfamily 0 group B member 1)
- DPT (dermatopontin)
- ABCA4 (ATP binding cassette subfamily A member 4)
- HLA-DRA (major histocompatibility complex, class II, DR alpha)
- PPIA (peptidylprolyl isomerase A)
- CIZ1 (CDKN1A interacting zinc finger protein 1)
- IGHM (immunoglobulin heavy constant mu)
- ARHGAP19 (Rho GTPase activating protein 19)
- ADAMTS7 (ADAM metallopeptidase with thrombospondin type 1 motif 7)
- MARS1 (methionyl-tRNA synthetase 1)
- ABCE1 (ATP binding cassette subfamily E member 1)
- CRTC3 (CREB regulated transcription coactivator 3)
- REEP4 (receptor accessory protein 4)
- RREB1 (ras responsive element binding protein 1)
- RETREG2 (reticulophagy regulator family member 2)
- EHD4 (EH domain containing 4)
- COL1A1 (collagen type I alpha 1 chain)
- ITGA8 (integrin subunit alpha 8)
- PLEKHH3 (pleckstrin homology, MyTH4 and FERM domain containing H3)
- CDC14B (cell division cycle 14B)
- ASCL1 (achaete-scute family bHLH transcription factor 1)
- FBXO7 (F-box protein 7)
- INPP5B (inositol polyphosphate-5-phosphatase B)
- IL17RC (interleukin 17 receptor C)
- NPM1 (nucleophosmin 1)
- PLS1 (plastin 1)
- TGFBR2 (transforming growth factor beta receptor 2)
- KIF15 (kinesin family member 15)
- RPA1 (replication protein A1)
- PRAMEF11 (PRAME family member 11)
- NR0B2 (nuclear receptor subfamily 0 group B member 2)
- SYNRG (synergin gamma)
- KCNK5 (potassium two pore domain channel subfamily K member 5)
- DNPH1 (2'-deoxynucleoside 5'-phosphate N-hydrolase 1)
- KCND3 (potassium voltage-gated channel subfamily D member 3)
- TRIM2 (tripartite motif containing 2)

Down-regulated or lower (48):
GOSR2, ATXN7L1, CD84, UFM1, ZNF79, PTPN1, ARID5B, ADCY2, DAXX, GAA, JMJD6, TLE1, ABHD5, GATA3, CD7, PSMD9, AAGAB, ZNHIT2, BCL7A, ARHGAP33, ATP5PO, HRC, BABAM2, TOP2A, UBE2J1,
GDI2, HBB, CD47, DHRS2, ZNHIT6, CASP6, CCDC81, AIMP2, CHIC2, CEP83, LYRM1, CHI3L1, EIF5A, C2, ARHGAP25, CYFIP2, SFN, CEP43, EED, DSCR4, CIB2, FBXW4P1, ASGR1

Set: CPC019 HA1E 6H-BRD-K00627859-10.0
